Organism: Mus musculus (genes given as human orthologs)
Source: Harmonizome dataset RummaGEO Gene Perturbation Signatures
Set type: gene perturbation
Association: gene-gene perturbation associations by differential expression of genes across RNA-seq samples from NCBI GEO
Measurement: gene expression by RNA-seq

Increased expression (1010):
AARS1, ABI1, ACOT9, ACP2, ACTR2, ACTR3, ADAM17, ADAR, ADGRE1, ADGRG3, ADM, ADORA2A, ADORA2B, ADORA3, ADSS2, AEN, AFG3L2, AFMID, AIDA, AIM2, AK2, AK6, ALDH18A1, ALDH1A3, ALDH1B1,
ALG5, ALKBH3, ALPL, AMDHD2, ANAPC15, ANKIB1, ANKLE2, ANKRD1, ANKRD39, ANPEP, ANXA4, ANXA7, AOAH, AP1S1, AP5B1, APAF1, API5, APOBEC1, APOBEC3H, APOC2, APOD, APOL6, ARC, ARCN1, AREG,
AREL1, ARF4, ARF6, ARFGAP1, ARFGEF2, ARHGAP15, ARHGEF10L, ARHGEF37, ARIH2, ARL5C, ARMC8, ARPC2, ARRDC4, ARSI, ASAP3, ASB13, ASB4, ASCC3, ASMT, ASS1, ATF3, ATF4, ATP1B3, ATP6V0C, ATP8B4,
ATXN7L3, AXL, AZIN2, B2M, B3GNT3, B3GNT8, B4GALT1, B4GALT5, BABAM1, BAK1, BASP1, BID, BIRC2, BLM, BMP2K, BROX, BST2, BTBD16, BTBD17, C11orf96, C14orf119, C18orf54, C19orf33, C19orf47, C1orf162,
C1QA, C1QB, C1QC, C1RL, C21orf91, C3AR1, C9orf72, CA13, CABYR, CAMK2D, CANT1, CAPG, CAPZA2, CAPZB, CASP3, CASP7, CASP8, CCDC122, CCDC25, CCDC86, CCDC88B, CCDC97, CCL19, CCL2, CCL20,
CCN5, CCNYL1, CCRL2, CD180, CD274, CD276, CD302, CD86, CDA, CDC42, CDKN2B, CERS6, CFB, CFL1, CFLAR, CGAS, CH25H, CHD4, CHD7, CHI3L1, CHMP4B, CHPF2, CHSY3, CIAPIN1, CIRBP,
CISH, CKAP4, CLCN5, CLCN7, CLEC5A, CLIC4, CLINT1, CLMP, CLPTM1L, CLU, CMKLR1, CMPK1, CMPK2, CMTR1, CNDP2, CNGB3, CNOT12, COCH, COL18A1, COPB2, COPS5, CORO1C, CORO2A, COX15, COX18,
COXFA4L3, CP, CPSF2, CREB3L1, CREB5, CRLF2, CRYBG1, CSF1, CSF1R, CSF3, CSNK1A1, CSRP1, CSTB, CTPS1, CTSB, CTSC, CTSZ, CTTN, CXCL13, CXCL16, CXCL9, CXorf65, CYBB, CYCS, CYFIP1,
CYRIB, CYTH1, CYTH4, DAXX, DBNL, DBR1, DCAF13, DCAF15, DCK, DCLRE1B, DCUN1D5, DDOST, DDX24, DDX39A, DDX47, DEK, DENND1A, DENND1B, DENND3, DHX58, DIRAS1, DLL1, DLX1, DNAJB11, DNAJC13,
DNAJC5, DOK1, DPM1, DPP3, DPY19L1, DRD4, DSE, DTX3L, DUSP16, DUSP2, EDEM1, EED, EFHD2, EIF2AK2, EIF2S1, EIF2S2, EIF4A1, EIF4E3, EIF4G3, EIF5A, EIF6, EIPR1, ELF1, ELF4, EME2,
EMP3, ENC1, ENPP4, ENTHD1, EPHA2, EPSTI1, ERLEC1, ERP44, ESD, ESYT1, ETF1, ETNK1, ETV3, ETV6, EVI2A, EXOC1, EXOC2, EXOSC10, EXOSC4, EXOSC9, F10, F11R, FAM237B, FAM241A, FARSA,
FASTKD4, FBXO38, FBXW11, FCGR1A, FCRLB, FFAR2, FGD3, FGF23, FGL2, FNDC3A, FNIP2, FSCN1, FUT4, FXYD1, FYRD1, G3BP2, GABPB1, GALNT1, GARIN1B, GARIN4, GARS1, GATAD2A, GBA1, GCH1, GDNF,
GGCT, GIT1, GLA, GMDS, GMIP, GMPPB, GNA13, GNG12, GNL1, GNRHR, GNS, GORASP2, GOSR2, GPATCH3, GPR132, GPR150, GPR183, GPR35, GPR65, GRN, GSDMD, GTSF1, H3-3B, HAGHL, HAP1,
HAVCR2, HBEGF, HCAR2, HCCS, HCK, HDAC1, HDAC6, HELZ2, HERC3, HERC6, HIF1A, HK2, HM13, HMGA1, HMOX2, HNRNPD, HNRNPK, HOGA1, HPGDS, HPS1, HPX, HSD17B12, HSH2D, HSPB9, HTRA2,
IAPP, ICAM1, ICOSLG, ID2, IER3, IFFO2, IFI27L2, IFI35, IFIH1, IFIT2, IFNAR2, IFNB1, IFNGR2, IGF2BP1, IGFBP4, IGSF8, IKBKE, IKZF1, IL10, IL10RA, IL15, IL15RA, IL18BP, IL1A, IL1RN,
IL20RB, IL27, INO80C, INPP1, INPP5J, IRAK2, IRF5, IRF7, IRF9, ISCA2, ISG15, ISG20, ISLR2, IST1, ITGA3, ITGA7, ITGB6, ITM2C, ITPRIP, JAK2, JPT1, JPT2, KANSL2, KARS1, KCMF1,
KCNE4, KCNJ10, KEAP1, KIAA0232, KLHL6, KNG1, KPNA3, KPNB1, KRT16, KRT19, KRT6A, KRT7, LACC1, LAMP2, LAMTOR3, LAPTM4A, LASP1, LCN2, LCP2, LEPROTL1, LETM1, LGALS3BP, LGALS8, LGALS9, LGMN,
LHFPL2, LIF, LOXL1, LOXL4, LPXN, LRCH4, LRRC4, LRRC59, LRRC8D, LST1, LTBR, LTV1, LY6E, LY86, LYN, LYSET, MAB21L3, MACROH2A1, MADCAM1, MAFB, MALT1, MANF, MAP2K1, MAP3K8, MAPK6,
MAPK7, MAPKAPK2, MARCHF1, MARCHF5, MARCKSL1, MARS1, MATK, MCOLN2, MDM2, MED15, MED24, MED6, METTL22, MGAT2, MGRN1, MICAL1, MICU2, MIF, MILR1, MISP, MITD1, MLKL, MMADHC, MMP14, MOCS2,
MORC1, MORC3, MOV10, MPG, MPHOSPH6, MRGBP, MRPL17, MRPL27, MRPL3, MRPL54, MRPS18B, MRPS22, MRPS23, MS4A4A, MSR1, MST1R, MSTO1, MTHFD2, MTHFR, MTNR1B, MTX1, MVP, MX1, MYC, MYD88,
N4BP1, NAA20, NAA25, NAGLU, NAMPT, NARS1, NCOA7, NCSTN, NDST2, NECAP2, NEK6, NEURL3, NFASC, NFKB1, NFKB2, NFKBIB, NFKBID, NFKBIE, NFKBIZ, NFXL1, NHLRC3, NINJ1, NINJ2, NLGN2, NLRC5,
NMI, NMT1, NOD2, NOP14, NOP2, NOP58, NOXO1, NPPC, NRROS, NSD3, NSMCE2, NT5C3A, NT5DC1, NTMT1, NUAK2, NUBP1, NUBP2, NUDCD3, NUDT19, NUP50, NUS1, OAS3, OCSTAMP, ODC1, OGFR,
OLA1, ORM1, OSMR, OSTN, OTUB1, P2RX4, P2RY2, P2RY6, PABPN1, PANX1, PARL, PARP10, PARP11, PARP12, PARP14, PARP3, PARP8, PARP9, PCGF5, PCIF1, PCSK7, PDCD10, PDLIM7, PDSS1, PEDS1,
PELI1, PFKFB3, PFKP, PGAP2, PGF, PHF14, PI4K2A, PIK3AP1, PIM1, PIP4P1, PIP5K1A, PISD, PITPNA, PLA1A, PLA2G4A, PLAA, PLAC8, PLAGL2, PLAT, PLAU, PLAUR, PLCG2, PLEKHA7, PLEKHO2, PLEKHS1,
PLK3, PLOD3, PLXNB2, PMEPA1, PMM2, PMPCA, PNO1, PNP, PNPT1, PORCN, POU2F2, PPA1, PPIB, PPP1R14B, PPP1R15B, PPP2R2A, PPP3CC, PPRC1, PRELID3B, PRKCD, PRMT1, PRMT2IP, PROCR, PRPF38A, PRR5,
PRSS22, PSAT1, PSD4, PSEN1, PSMA1, PSMA3, PSMA4, PSMA6, PSMB10, PSMB8, PSMC2, PSMC4, PSMD11, PSMD12, PSMD13, PSMD14, PSMD2, PSMD3, PSMD6, PSMD8, PSME1, PSME2, PSME4, PTAFR, PTBP1,
PTBP3, PTGER4, PTGES, PTK2B, PTPN2, PTPN22, PTPRO, PTX3, PUS1, PXK, QNG1, QPCTL, RAB20, RAB4B, RAB5C, RAB7B, RAB8A, RAB8B, RAD18, RAD23B, RALGDS, RANBP1, RAP1B, RAP2C, RARRES2,
RARS1, RASA4, RASGRP1, RASL10B, RASSF1, RAVER1, RBCK1, RBM3, RBM43, RBMS1, REL, RELA, RELB, RETNLB, RFX5, RGS1, RGS16, RHCG, RHOC, RIGI, RIN1, RIOK1, RIOK3, RIPK1, RIPK2,
RIPK3, RNASEH1, RND1, RND3, RNF114, RNF126, RNF139, RNF149, RNF19B, RNF213, RNF220, RNF225, RNF31, RNF34, RNF4, RNH1, RNPS1, RPF2, RPN2, RPS6KA3, RPS6KA4, RRAD, RRAS, RRBP1, RSAD2,
RTN4, RTN4RL2, RTP4, RUBCNL, RUNX3, S100A4, S1PR2, SAMD9L, SAMHD1, SAP30, SAR1A, SARS2, SCAMP2, SCFD1, SCGN, SCIMP, SDAD1, SDC3, SDCBP, SEC13, SEC22B, SEC23B, SEC61A1, SELENOT, SELENOW,
SELP, SEMA4B, SEMA4C, SEMA4D, SERPINB2, SERPINE1, SERPING1, SERTAD3, SETDB2, SFRP1, SH2B2, SH2D6, SH3BP1, SH3BP2, SH3KBP1, SH3PXD2B, SHB, SHC1, SHISA5, SIGLEC1, SLAMF7, SLC12A4, SLC13A3, SLC15A3, SLC16A1,
SLC16A6, SLC20A1, SLC25A1, SLC25A12, SLC25A22, SLC25A25, SLC26A1, SLC26A4, SLC29A3, SLC35B3, SLC35F6, SLC37A2, SLC38A12, SLC39A14, SLC39A7, SLC40A1, SLC6A13, SLC7A1, SLC7A5, SLC9A1, SLC9A8, SLC9C1, SLIRP, SLITRK5, SMCR8,
SMG9, SMOX, SMPDL3B, SMURF1, SNRPD3, SNX10, SNX12, SNX17, SNX2, SNX20, SNX7, SOCS1, SOD2, SP100, SPATS2L, SPON1, SPON2, SPPL2A, SPRYD7, SPTY2D1, SRPRA, SRSF3, SSH3, SSR2, SSR4,
ST14, ST7, STARD3, STAT1, STAT2, STAT3, STING1, STOML1, STXBP3, SUCO, SURF4, SYNE4, SYNJ1, SYT12, SYVN1, TACSTD2, TAF4B, TAGAP, TANK, TAP1, TAP2, TAPBP, TAPBPL, TARS1, TASL,
TATDN2, TBC1D13, TBC1D2, TBCD, TBK1, TBL3, TCIRG1, TCOF1, TDRD7, TEC, TENT2, TENT4A, TENT5A, TES, TFE3, TFG, TGFBR1, TGIF1, TGM2, THEMIS2, THOC6, TICAM1, TIFA, TIFAB, TIMM17A,
TIMM8A, TIMP1, TINAGL1, TIPIN, TLK2, TLR2, TLR3, TLR4, TLR7, TLR8, TLR9, TM4SF19, TM9SF1, TMBIM4, TMC4, TMCO4, TMED10, TMED5, TMED9, TMEM106A, TMEM11, TMEM128, TMEM167A, TMEM185B, TMEM192,
TMEM219, TMEM222, TMEM37, TMEM63A, TMEM86A, TMSB10, TNF, TNFAIP3, TNFAIP6, TNFRSF11A, TNFRSF12A, TNFRSF1B, TNFRSF9, TNIP2, TNIP3, TNP2, TOMM70, TOR1AIP1, TOR1AIP2, TOR3A, TP53, TP53I11, TPCN2, TPM3, TRAF6,
TRAFD1, TREX1, TRIB1, TRIM13, TRIM14, TRIM21, TRIM26, TRIOBP, TRMT6, TRPC5, TSC22D4, TSLIG3B, TSR3, TTC39B, TTLL2, TUBA1C, TUBB3, TUBB6, TUBGCP2, TUT4, TUT7, TXNDC11, U2AF1, U2AF2, UBA1,
UBA7, UBE2D3, UBE2F, UBE2J2, UBE2L3, UBTD1, UFD1, UNC93B1, UPP1, USB1, USP18, USP25, USP39, USP7, UTP4, UVRAG, UXS1, VAC14, VAV1, VCAM1, VCAN, VCPIP1, VCPKMT, VMP1, VNN1,
VPS18, VPS37B, VTA1, WDR1, WDR4, WDR43, WHAMM, WSB1, WSB2, WTAP, XAF1, XPO5, XRN2, XYLT1, YIPF5, YKT6, YRDC, YTHDF1, ZBTB21, ZC3H12A, ZC3H12D, ZC3H6, ZC3HAV1, ZCCHC2, ZDHHC5,
ZFAND2A, ZMYND15, ZNF281, ZNF513, ZNF593, ZNF628, ZNF687, ZNFX1, ZSWIM4, ZUP1

Decreased expression (548):
AARD ABHD14B ACE2 ACKR2 ACVRL1 ADCY6 ADCYAP1 ADGRE5 AGGF1 AGMO AGO4 AK3 AKAP9 AKTIP ALG10 ALG14 AMER3 AMT ANGPT1 ANKRD50 AOX1 APH1B APLP2 APPL2 AQP1
ARAP3 ARHGEF12 ARHGEF38 ARVCF ATP13A4 ATP5IF1 ATP7B ATRN ATXN1 ATXN2 B3GALNT2 B4GALT4 BAZ1B BCL7A BCLAF3 BMP3 BMPR1B BNIP3L BRD3 BTBD2 BTBD3 BTD C1QTNF7 C2CD2 C4orf33
C5orf24 C7orf25 C8A C9orf152 C9orf40 CA14 CA4 CA8 CAB39L CADPS2 CALCRL CARD10 CARNMT1 CAV1 CAVIN2 CBFA2T3 CBX1 CBX2 CC2D2A CCDC28A CCDC77 CCDC85B CD99L2 CDC25B CDC42BPG
CDIP1 CDK14 CEACAM20 CELA2A CEP104 CEP120 CEP95 CFAP97 CHD3 CHORDC1 CIMAP1C CKAP5 CLCN3 CLEC1A CLK1 CMTM4 CNKSR2 CNPY2 COL4A6 COX4I2 COX6B2 CPED1 CPN1 CRACD CUL4A
CYP2F1 CYP39A1 CYP8B1 CYS1 D2HGDH DCUN1D2 DDI2 DDO DENND11 DENND5A DIRAS2 DNAAF9 DNAH6 DNAI3 DNAJB4 DNAJC28 DNAL1 DNASE1 DNMBP DPP8 DPY19L4 DRC10 DSEL DSTN DYNC1LI2
DYNC2H1 DYNLT3 DYRK1B EDN3 EDRF1 EFCAB14 EGLN1 EIF4B EIF4EBP2 ELOVL5 EML1 ENDOV ENPEP ENTPD5 EPDR1 EPHX1 EPM2A ERMP1 EVC EVI5 EXD2 FAIM2 FAM117B FAM120C FAM13A
FAM149A FAM174B FAM20B FAM221A FAM222A FBF1 FBXL7 FEZ1 FGD5 FGF1 FGF10 FGF11 FHDC1 FHIP1A FKTN FN3K FRMD6 FRY FUT8 FZD3 GABRA4 GAMT GGCX GID4 GLE1
GLO1 GLP1R GMFB GNE GNPAT GPN3 GPR155 GPR27 GPRASP1 GTF2I H3C13 HDAC11 HDAC2 HEY1 HLTF HOMER2 HOMER3 HOXC6 HSF1 HSPA12A HSPA4 HYCC2 IDS IFT80 IGIP
ING3 INMT INPP4A INVS IQCC ITSN1 IVD IVNS1ABP JAG1 JAM2 JCAD JMJD8 JMY JOSD1 JUP KANK3 KAT6B KAZALD1 KCNK2 KCNN3 KCNQ1 KDM1B KDM5B KIAA0586 KIAA1191
KIAA1217 KIAA1549 KIDINS220 KIF13A KIF26B KIFAP3 KIFC2 KITLG KLC1 KLF12 KLHL24 KLHL26 KLHL7 KLHL8 KLHL9 KMT5C L3MBTL3 LANCL1 LCA5L LDLRAD3 LEKR1 LEPR LIMS2 LMAN2L LRAT
LRRK2 LRRN3 LRRTM3 LTBP4 LZTR1 MAGIX MAOB MAP3K20 MAPK3 MAPT MARCHF8 MARVELD1 MAVS MBTPS1 MCC MEGF6 METTL16 METTL24 MFAP3L MGA MID1IP1 MIMS1 MIP MLEC MME
MMGT1 MMP15 MN1 MORC4 MORN2 MPDZ MRPS17 MTURN MTUS1 MUC1 MXRA7 MYCT1 MYH10 MYO1B MYO5C MYO6 MYO7A NAALADL2 NALF2 NCBP2 NDOR1 NGEF NHERF2 NICN1 NKD2
NKX2-1 NNT NOX4 NPR1 NRN1 NUDT7 OAZ2 OLFML2A OSBPL6 OXCT1 OXR1 P2RX6 P4HA1 PAFAH2 PAIP2 PANK1 PARP6 PCMTD1 PCMTD2 PCNP PCOLCE2 PDE8B PEX6 PGBD5 PGBDF
PGM2L1 PGR PHLDB1 PHTF1 PIGG PIK3CA PIP4P2 PITPNC1 PKNOX2 PLCG1 PLEKHD1 PLOD2 PLPPR1 PLSCR4 PLTP PLXNB1 PNKD PNPLA6 PNPLA8 POLG POMGNT2 POMT1 PON3 PPP1R16B PPP1R9A
PREP PRKAG2 PRKD2 PRPF40B PRPS2 PRRG1 PRSS36 PRSS8 PRXL2C PSIP1 PTEN PTGFRN PTPRB PURB PURG PWWP3B RAB11FIP3 RAB3A RAB6B RABEP1 RAC3 RAD21 RASGRP2 RASSF3 RASSF9
RBBP9 RBM10 RBM12B RBM14 RBM5 RDH5 RDX RECQL REPS2 RET RFTN2 RFX3 RIC8B RMND5A RRM2B RSRP1 RTKN2 SAMD1 SCGB3A2 SCRN3 SEC14L2 SEC14L3 SEC62 SEMA3C SEMA4F
SERF1B SETD7 SGCE SGPP2 SH3D19 SH3PXD2A SHANK2 SIRT4 SIX5 SKIDA1 SKP1 SLC12A6 SLC16A7 SLC18B1 SLC23A2 SLC25A17 SLC25A23 SLC25A42 SLC29A1 SLC30A9 SLC35A1 SLC35A5 SLC44A3 SLC4A5 SLC6A15
SLC9A6 SMARCA2 SMARCC2 SMC1A SMC3 SMC4 SMIM13 SMURF2 SNX14 SNX25 SNX27 SORD SORT1 SPATA2L SPEF1 SPTAN1 SPTBN1 SRBD1 SRR SRSF10 SS18 ST3GAL6 STAG2 STK25 STMN2
STXBP4 SUCLG2 SWAP70 SWT1 SYNE2 SYNM SYT7 TAF4 TBC1D30 TBC1D4 TBX3 TCEA3 TCEAL1 TDRD3 TECR TEK TFCP2L1 THAP2 THBD THOC5 THRB THSD1 TIE1 TLN2 TM7SF2
TMCO1 TMEFF1 TMEFF2 TMEM200B TMEM204 TMEM50B TMTC1 TNKS2 TNN TOM1L2 TOX3 TP53INP2 TPCN1 TPGS2 TPPP TRAK2 TRIL TRIM32 TRIM65 TSEN15 TSPAN12 TSPAN7 TSPAN9 TTBK2 TTC3
TTLL1 TTLL10 TXLNG TXNDC16 TXNL4A UBE4A UBFD1 UHMK1 UHRF2 ULK2 UNC13A UNC13B UPP2 USP48 VAMP5 VDAC1 VKORC1 WDR47 WDR48 WNT2B XPR1 YAF2 YES1 YIPF6 YLPM1
YPEL2 ZBTB26 ZBTB4 ZBTB40 ZBTB8A ZDHHC1 ZFP14 ZHX1 ZMAT1 ZMYM1 ZNF12 ZNF235 ZNF354A ZNF354B ZNF366 ZNF367 ZNF638 ZNF664 ZNF667 ZNF704 ZNF706 ZSCAN12 ZW10

Gene list: GSE166944_3_v_2_eif4b_mouse
wt pbs tisssue lung strain c57bl/6 wsn uninfected 48 hours wilde type age 8weeks vs ko wsn tisssue lung strain c57bl/6 infected 48 hours eif4b cko age 8weeks (RummaGEO, )
Study: GSE166944
Link: https://rummageo.com/term-search?q=GSE166944
